METTL15
Homo sapiens, CM4AI KOLF21J CRISPRi Gene Perturbation Atlas, Harmonizome

Up-regulated genes (231):
A1CF, ACOT1, ADAM21, ADRA1D, AIFM3, ALAD, ALPK1, ANGPTL3, ANGPTL4, ANKRD61, AP1AR, ARAP2, ARHGAP11B, ATP2B3, B3GALT4, BCAS1, BCL11B, BGN, BRINP3, C17orf113, CAB39, CASR, CATSPERZ, CCER2, CD226,
CD4, CD7, CD82, CDH22, CDHR3, CEACAM1, CFAP77, CFAP90, CHCHD5, CIMIP4, CLC, CNN2, CNTN5, COA1, COLEC10, CSRNP1, CTAGE15, CYP2A13, DENND2D, DENND5B, DEUP1, DNAH10, DNAI1, DNAJC12, DNAJC22,
DPPA3, EGFLAM, ENTHD1, EXD1, F11, FAM43A, FANK1, FBN2, FCRL5, FGD4, FURIN, GABRE, GALNTL5, GALR3, GDPD3, GHRH, GJB3, GJD3, GLUD2, GLYCTK, GMNC, HEPHL1, HEY1, HHAT, HRC,
HS3ST1, HSH2D, HTR1E, HTR6, IFT172, IL23A, IL32, IL4I1, INCA1, INPP1, INSYN1, ISM2, ITGAL, KCNE1, KISS1R, KXD1, LDB3, LDLRAD2, LFNG, LGALS12, LGR5, LIME1, LIPE, LOXL4, LRRC36,
LRRIQ4, LYL1, MAMDC4, MAPK15, MARCHF1, MEIS1, METTL13, MFNG, MFRP, MKX, MMP19, MOGAT3, MTTP, MYH11, MYH2, MYLK3, NBPF14, NCF2, NMNAT3, NOL3, NPFFR1, NUDT3, OAS3, OAZ3, OR1A1,
OR2A42, OR56A1, OTC, P2RX3, PAG1, PAX7, PCDHGA5, PDE11A, PGBD5, PHAF1, PKD1L1, PLA2R1, PLSCR2, PPP1R42, PRH2, PROB1, PRR18, PRSS27, RAD21L1, RAI1, RAMP1, RANBP3L, RERE, RFX6, RGPD5,
RGS8, RNASEL, RP1L1, RPS6KA4, RXRB, S100PBP, SCARF1, SCGN, SEMA3B, SH3RF2, SIGLEC10, SLC10A6, SLC11A1, SLC16A13, SLC2A5, SLC30A2, SLC36A2, SLC38A8, SLC44A4, SLC5A6, SLC6A12, SLC8A3, SMC1B, SNAP91, SNPH,
SOD1, SORCS1, SP100, SPACA9, SPATA20, SPATA2L, SPATA9, SPATC1, SPHKAP, SPOCK2, ST6GALNAC2, ST8SIA4, STOML1, STRN4, STYK1, SULT6B1, SURF1, SYNPO2L, SYT7, TF, TMED7, TMEM100, TMEM236, TMEM253, TMEM256,
TMEM52B, TMIE, TMPRSS7, TNR, TNS4, TP63, TRARG1, TRIM34, TRPA1, TRPV3, TTC16, TTK, TXNIP, UBE2QL1, UCMA, USP38, VAMP1, VEGFD, VXN, WDR72, WFDC10B, WNT5A, ZBTB32, ZC3H11A, ZGLP1,
ZNF441, ZNF471, ZNF502, ZNF577, ZNF804A, ZSWIM3
